Gene set: CRCGN014_HEPG2_24H:B04
Species: Homo sapiens
Database: Harmonizome dataset Carcinogenome Chemical Perturbation Carcinogenicity Signatures
Description: UnTrt perturbation at 24 h in HEPG2 (Carcinogenome)
Set type: small molecule perturbation
Association: gene-small molecule perturbation associations by differential expression of gene following small molecule perturbation
Measurement: gene expression by L1000 assay

Increased expression (41):
E2F2 PHKG2 JADE2 TIAM1 INPP4B MAP7 MOK ADRB2 CGRRF1 EGF MYLK ADGRE5 ST3GAL5 MAMLD1 BACE2 CXCL2 UBQLN2 NR1H2 STAP2 HERC6 LOC122526780 P4HTM UFM1 PSMB8 LPAR2
LCN2 SYNE2 ABCC5 WASF3 CAPN1 ABHD6 BZW2 CCDC92 CHN1 CCNF ILKAP GNAI1 SLC75A1 GFRA1 VAV3 SPIN2B

Decreased expression (40):
- DNAJA3 (DnaJ heat shock protein family (Hsp40) member A3)
- PPP2R3C (protein phosphatase 2 regulatory subunit B''gamma)
- CASP7 (caspase 7)
- UGDH (UDP-glucose 6-dehydrogenase)
- MAPK13 (mitogen-activated protein kinase 13)
- TLCD3A (TLC domain containing 3A)
- OXA1L (OXA1L mitochondrial inner membrane insertase)
- LRPAP1 (LDL receptor related protein associated protein 1)
- IARS2 (isoleucyl-tRNA synthetase 2, mitochondrial)
- GTPBP8 (GTP binding protein 8)
- CNDP2 (carnosine dipeptidase 2)
- POLR2I (RNA polymerase II subunit I)
- HERPUD1 (homocysteine inducible ER protein with ubiquitin like domain 1)
- FASTKD5 (FASTK mitochondrial RNA regulator 5)
- LAP3 (leucine aminopeptidase 3)
- CDC20 (cell division cycle 20)
- YTHDF1 (YTH N6-methyladenosine RNA binding protein F1)
- C2CD5 (C2 calcium dependent domain containing 5)
- SLC5A6 (solute carrier family 5 member 6)
- NCK1 (NCK adaptor protein 1)
- PCNA (proliferating cell nuclear antigen)
- RFC2 (replication factor C subunit 2)
- RBM34 (RNA binding motif protein 34)
- TNFRSF21 (TNF receptor superfamily member 21)
- DSG2 (desmoglein 2)
- HSD17B11 (hydroxysteroid 17-beta dehydrogenase 11)
- LDHD (lactate dehydrogenase D)
- PAM16 (presequence translocase associated motor 16)
- CCDC86 (coiled-coil domain containing 86)
- TMEM204 (transmembrane protein 204)
- MRPS16 (mitochondrial ribosomal protein S16)
- TARBP1 (tRNA guanosine 2 -O-methyltransferase TARBP1)
- ITFG1 (integrin alpha FG-GAP repeat containing 1)
- NGRN (neugrin, neurite outgrowth associated)
- TRIB3 (tribbles pseudokinase 3)
- DERA (deoxyribose-phosphate aldolase)
- GOLT1B (golgi transport 1B)
- IDH1 (isocitrate dehydrogenase (NADP(+)) 1)
- PSRC1 (proline and serine rich coiled-coil 1)
- HMGCS1 (3-hydroxy-3-methylglutaryl-CoA synthase 1)
